# LJP006 HEPG2 24H-mitoxantrone-0.12

Organism: Homo sapiens
Source: Enrichr library LINCS L1000 Chem Pert
Set type: genes differentially expressed after treatment with a drug or compound
Resource: https://clue.io/

Up-regulated or higher (60):
AAK1, ABCG1, ADAMTS1, AREG, ATF3, BST2, BTG2, CDKN1A, CSTA, CXADR, CXCR4, CYBB, CYFIP2, DDB2, DSP, DUSP1, DUSP14, DUSP6, EPS8L2, FDXR, FOSL2, GBP2, GPC1, GRN, HOPX,
ID2, IGFBP3, INPP1, KANK1, KRT17, LRP10, MAF, MAFF, MICALL1, MMP7, MVP, P4HA2, PERP, PMEPA1, QPCT, RPS27L, SCPEP1, SDC4, SERINC1, SERPINB5, SERPINE1, SLC1A1, SLC67A1, SMAD3, SOX9,
SPATA20, SQOR, TCTA, TGM2, TNFRSF10B, TP53I3, TWF2, YPEL5, ZMAT3, ZNF185

Down-regulated or lower (71):
BIRC5, TPX2, IGKC, JCHAIN, LMNB1, CDKN3, MCAM, IFIT1, DDX39A, LSM6, MAD2L1, CDC25B, GINS1, CCNA2, CENPU, BUB1, PTPRK, TSPAN7, TPSB2, IGL, POU2AF1, UBE2C, SMAD1, CHEK2, EMP2,
AURKA, TMPO, GINS2, IDI1, HMGB2, DBF4, CALB1, UBE2S, TTN, SERPINF1, DLGAP5, AGT, TPSAB1, SKP2, SCD, PSMB8, GUCY1B1, CDC25A, LBR, BID, MCM3, RIDA, S100B, PTPRZ1, ENPP2,
KPNA2, CENPA, RHOBTB3, NFIB, DCK, FOXM1, NAV3, CDC20, FBXO5, PLP1, FABP7, HPGD, SPP1, PLK1, ADH5, PBK, H2AX, CA2, PHGDH, STMN1, RFC2
